Cell-essential genes in UPCI-SCC-090
Homo sapiens, BioGRID ORCS

Genes with a Scaled Bayesian Factor (BF) greater than 0 were identified as fitness genes (hits) for this cell line in this CRISPR screen. The modified BAGEL analysis computed gene-level BFs by the sgRNAs by averaging them instead of summing them. A 5% FDR threshold was used.

Cells: UPCI-SCC-090 (Tongue Cancer Cell Line)
Setup: Timecourse, 14 Days
Phenotype: cell proliferation
Library: Human CRISPR Library v.1.1 (CRISPRn, knockout, Cas9)
Format: Pool, negative selection
Genes scored: 17995
Analysis: BAGEL
Hit criterion: Score.1 (Bayes Factor) > 0.0
Study: Behan FM (2019), PMID 30971826

Hits (1095):
UBL5, UBE2I, THOC2, TBC1D3F, SRP54, SRP19, SPC25, SPC24, SOX2, SNRPG, SNRPF, SNRPE, SNRPD3, SNRPD1, SNRPA1, PRELID3B, SF3B5, SF3A3, RPS7, RPS4X, RPS3, RPS28, RPS23, RPS20, RPS18,
RPS15A, RPS15, RPS12, RPL8, RPL6, RPL5, RPL37A, RPL34, RPL31, RPL3, RPL21, RPL19, RPL18A, RPL17, RPL15, RPL13, RGPD6, RBM39, RBM14, RAN, PSMD6, PSMD11, PSMA6, PRPF38A, PRPF31,
PRELID1, POLR2B, POLR2A, PLK4, PLK1, PIM1, PHF5A, PHB2, PFDN6, LTO1, NPIPA5, SNU13, LCE1E, KIF11, IARS1, H2BC15, H2BC7, GTPBP4, FOXE1, FAM86B1, EIF3B, EIF1AX, EEF1A1, DTL, DHX9,
DHDDS, DARS1, CWC22, CTDP1, CSE1L, CDC27, TRMO, BCL2L2-PABPN1, ABCE1, EFTUD2, RBM17, RPL11, CCT6A, ALYREF, RPSA, POLR1F, COPS5, ALG1, DAD1, YARS1, LSM2, RPS5, SNUPN, RBX1, DDX56,
CCNK, SF3B6, NPLOC4, SMU1, HNRNPU, LSM7, PSMG4, H3C13, ANAPC10, YPEL5, POLR2K, PSMD12, EIF3D, KIF18A, CENPM, RACK1, CDC7, PRPF19, EIF4A3, XAB2, HNRNPL, CCT4, PHB1, NOP58, EIF2B2,
RPA3, NCAPD2, POLR2F, EIF3F, RBMX, PSMB6, WDR33, SMC6, RPL27A, MED4, TSR2, NEDD1, PSMB3, PSMC2, RPLP2, SAE1, LSM5, RPS11, PSMD13, PPIL2, TUBGCP4, COPS8, ERCC3, PTPN11, PKMYT1,
NARS1, RPL36, RPS21, SARS1, UXT, GTF2E2, PSMC3, CCT3, H2BC3, PSMA1, POLR2C, EIF3A, PPIL1, PTPN23, RUVBL2, NEDD8, PCNA, TRAPPC3, ADAR, ORC6, USP39, RPA1, BANF1, PSMB5, MED6,
TRMT112, RPL23, COPS6, CDK1, CDC5L, PSMA3, GTF2B, ALG2, DYNC1I2, MED20, RPS14, ERH, POP5, COPS2, ECD, CLP1, PSMC4, H2AC14, EXOSC9, CKAP5, RHOQ, SMNDC1, UPF2, SF1, PSMD3,
UBA52, SNRPB, INTS11, ACTR10, NAA50, MED11, ELOB, FAU, TUBGCP3, DUT, LARS1, CENPE, NIFK, RPS19, POLR3B, CDC16, PCBP1, NUDT21, PDCD7, TSG101, POLD1, CCNA2, SF3B2, CPSF3, LSM4,
CSNK1A1, HNRNPK, PCID2, ZNHIT2, MED14, DDX21, SRSF3, GRB2, YBX1, DCP2, FARSB, CRNKL1, PSMB4, TRAPPC2, GPKOW, GNL3, COPB2, HSPA9, NSMCE4A, YJU2, NOP56, COPB1, WDR43, CARS1, UTP20,
CFAP298, RANGAP1, FIP1L1, RPS29, NDUFC2-KCTD14, TUT1, GSPT1, CDC123, PAFAH1B1, SUPT5H, UFD1, SF3B3, PSMD1, SEC61A1, VCP, RCC1, CDC45, GINS1, POLR3A, VPS28, COPA, PSMD7, DKC1, RBBP6, WEE1,
DHX15, CENPN, PSMA2, PSMA7, SNRPD2, SF3A1, RPS9, RPS8, RPL14, PSMB1, POLR2D, IMP3, FARSA, EIF3I, DDX20, CCT2, TICRR, CDC20, PSMD4, POLR3C, BCLAF1, KANSL2, ERBB2, RPL32, ANKLE2,
RPLP1, MAGOH, SKA1, H3C14, CHEK1, DDX39B, POLR2L, UBA2, XRCC5, POLR3F, NUP155, RPL24, SRPRA, PSMG3, FBXO42, SRSF7, TUBA1B, NIP7, HAUS7, RPS16, SMC5, NUP88, SMG6, THOC7, PSMD14,
TTC27, CRCP, PRAMEF5, UBR4, RPAP1, KIF23, H2BC9, H2AC16, DBR1, MEPCE, IPO11, NUS1, THOC5, GPN2, URI1, MFAP1, EIF2B3, NUP50, MED28, TANGO6, EIF4E, VPS25, SNAP23, NSF, NCAPG,
TUBG1, SDE2, EIF2B4, SEC61G, BUD23, MED31, RAD51, H2BC4, RPS13, RPL4, GGTLC2, TFIP11, PSMC6, NOP16, LAS1L, PUF60, NUP214, PSMA5, RRM1, SNAPC2, CEP192, CIAO3, RRM2, NOP14, NRDE2,
CAPZB, DONSON, DDX6, SRSF2, QARS1, CDT1, MARS1, TOP2A, SUPT6H, NCBP1, SON, DDX19A, TXNL4A, SPDL1, DDB1, HEATR1, MCM3AP, SNRNP27, POLR2E, RPS24, PSMB2, UTP15, XPO1, PMF1, NUP85,
PRIM1, PPIE, MYBL2, KARS1, YAE1, CCT8, NSL1, TPX2, RIOK2, PFDN2, MCM7, PLRG1, NOL7, SNAPC4, RBM22, NUTF2, NUCLEOLIN, ELL, DDX18, NUP58, NUP160, EXOSC3, H2AC15, CDC23, RRN3,
DDX10, RPL18, MZT1, PRPF40A, SAP18, BORA, KAT8, KIF20A, TACC3, ATP5F1A, HTATSF1, ARGLU1, POLR1C, CHMP2A, IGBP1, HSPE1, SUPT16H, TCP1, TUBGCP2, GTF2E1, CUL3, UPF1, ANAPC4, DIMT1, CHAF1B,
ATXN10, LCE1F, ZNG1C, NSMCE3, MCM2, ADRM1, CDC42, STX18, DHX37, INTS9, KIN, NKAP, GARS1, KCMF1, LUC7L3, UBE2D3, SART3, PMF1-BGLAP, CENPC, SS18L2, MAD2L2, CHMP7, CLNS1A, TUBB, FCF1,
NAA15, TUBA1C, RPL30, KPNB1, RPLP0, RARS1, EIF6, RPF2, EIF2S3, PAM16, RPL10A, NOL6, TRAPPC11, XRCC6, RPS27A, BRF1, ANAPC1, RUVBL1, KRTAP5-10, EIF3M, PGAM4, CTCF, HYPK, CSTF3, WDR82,
INTS2, NOPCHAP1, RPL26, SNRNP35, BRF2, SNRNP70, ALG11, RNF113A, PELO, RIOK1, DDX47, CLTC, RPS6, KRTAP5-6, TNPO3, RPL13A, TUBGCP6, CDK9, EXTL3, GNL3L, MAK16, TPR, USPL1, RABGGTB, YY1,
SNW1, MMS22L, USP17L5, SPOUT1, POLR3H, PHAX, POLR2I, XRN1, VPS37A, CPSF2, AURKB, U2SURP, TARS1, AARS1, NOM1, NUP133, HAUS5, EPRS1, NAT10, PRPF38B, AQR, NDC80, SIN3A, AK6, DDX5,
NAPA, FBXW11, SKA3, SEM1, GAB1, U2AF2, PWP2, AAMP, SDAD1, CCT7, PRMT1, OGT, SPCS2, PNN, POLR3E, EEF2, RBM25, HAUS1, BUB3, MDN1, ABCF1, PLGLB2, INTS4, RAE1, GBF1,
SSX4, NPAT, VCY, GAK, RPL35A, DHFR2, POLR2G, HAUS3, SLC35B1, PMPCB, IPO13, HARS1, SSU72, TRIAP1, TUBGCP5, TRAPPC8, INCENP, LIMS3, LCE2C, RPL27, POMP, METTL15, NOLC1, ISY1, TAF6,
EGFR, NSA2, 729574, DCTN5, PSMG2, EXOSC7, ISCU, SNRNP40, PPP1R10, SNRPB2, TTI2, SAP30BP, PNO1, ESS2, PDCD11, DDX54, BANP, YKT6, RPL7L1, PSMD10, UBA1, H2BC11, FAM32A, SNAPC1, U2AF1,
PSMA4, DHX16, BMS1, SART1, GEMIN8, LCE5A, DYNLRB1, CACTIN, PISD, CHD4, CENPW, RSL1D1, PSMB7, SBDS, EIF2S1, RPL22, RPL12, SPCS3, GPS1, TOP1, TRAPPC5, GRPEL1, VHL, SLC9B1, TBCD,
CCT5, ETF1, MCRS1, DDOST, EWSR1, POTEI, RPS2, INTS1, SACM1L, MASTL, NUP205, EIF3J, HAPLN2, ENY2, PRPF6, MUC20, ZPR1, RNPS1, USP7, PPP1CB, KRTAP4-12, RABL2A, UBB, DYNC1H1, RBMX2,
KNL1, DBF4, NHP2, RPAP3, PPP1R12A, GPN1, ANAPC5, NUF2, PPP2R1A, EIF3C, PRPF4, CD86, PPIL4, LSM3, EXOSC2, DNAJC17, POLR2H, PRAMEF6, SYMPK, BCAS2, RPL7, DSCR4, MAEA, SGO1, LCE3D,
COPZ1, RRP12, SLU7, SUGP1, ACIN1, ARMC7, FNTA, DHX8, ATP2A2, RNF4, SFPQ, MRPS21, YWHAZ, UBAP1, MAD2L1, HCFC1, SNAPC3, C19orf53, ZBTB11, LONP1, HNRNPC, H2AC17, PSMC1, PRPF8, WDR12,
ESPL1, WDR36, GTF3A, OTUD5, ATP5F1D, RRP9, TSLIG1, SEC13, GOSR2, ERCC2, SNF8, ALG14, NAA38, SLC39A7, IMP4, MED22, BMP8A, H2AC12, ALG1L1P, WARS1, KRTAP5-1, SSRP1, SLC25A38, PCBP2, DNAAF10,
WDR3, RPA2, SLC25A5, UBE2V1, TRIM49D1, AMY1B, THOC3, ARL2, DYRK1A, PDRG1, INTS8, SNAPC5, TOMM22, POTEG, CWF19L2, PRC1, PPP1R11, BTAF1, SSB, SF3A2, CDC37, SRP72, INO80, DCTN4, PRPF18,
UBE3A, EGR2, SAMM50, SKA2, SMC3, TARDBP, ANKRD36, H3C15, BUD31, DGCR8, CDK11A, GAR1, GGTLC1, SFSWAP, ALDOA, TOMM40, RPP14, RAMAC, DSN1, CENPA, RRS1, POLR1A, RNGTT, CFL1, ZNF207,
ARCN1, RPL36A, SRP68, MPHOSPH10, RBMXL1, FECH, NOL12, TIMM44, PSMD8, TMEM258, OPA1, H2AC6, SYS1, LCE1A, POLA1, DNAJA3, RPL37, TRRAP, NUBP1, RFC3, RASA4, HNRNPH1, WDR25, WDR75, BIRC5,
AKIRIN2, ST3GAL1, EIF2S2, PPP4R2, LTV1, SETD1A, SCFD1, RGPD2, SNRNP200, NOTCH2NLA, NOL10, CSNK2B, UQCRFS1, SLC39A10, UBE2H, H2AJ, FAM133B, ZNG1A, WDR70, MED27, NCBP2, UBTF, STX4, DDX3X, NCAPH2,
SMC4, SMG1, HSPD1, RPL38, RPL23A, RPS10, LCE2D, COX19, SMG7, GEMIN7, GABARAP, KRTAP4-11, TSR1, TOPBP1, HEMGN, POLR1B, KLF5, PCF11, LCE2A, ISY1-RAB43, ZNF830, ZNF335, GTF2A2, SF3B1, COPS4,
MTBP, MRPS10, RPP38, SMC1A, NFS1, USP5, SUDS3, NUP98, POLE, PPP1R8, DNAJC9, YJU2B, KRTAP9-4, MED7, BAP1, PARL, SRSF1, H2AC7, DUXA, WTAP, EDC4, ARPP19, KCTD9, SBNO1, AFG2A,
EXOSC8, INTS12, CENPI, RTF2, CNOT1, DSTN, NXF1, EIF3G, TMA7, MCL1, ZMAT5, DDX52, UTP6, ELOC, FBL, GEMIN5, TTC1, CDC6, FAR2, FBXO5, INTS3, NMD3, CDC40, POLA2, CHERP,
TGS1, MIS12, NBPF6, CHMP6, EIF2B5, SLBP, MTREX, H2AC20, SRSF11, DPH3, DNAJC19, STRAP, POTEJ, FNBP4, CRKL, SCAP, POLD3, WDR5, FSAF1, DCTN3, GTF2F1, HAUS8, CFC1B, RSL24D1, RBM27,
RINT1, HJURP, DDX46, HAUS6, CENPT, MTAP, GTF2F2, HUWE1, GTF2IRD2B, SLC7A6OS, SMC2, GTF3C2, RFC1, TMEM183A, FCGR1BP, ACTG1, NDUFB3, RPN2, RBM19, WNK1, RRP1, GTF2A1, RPL35, NUDT4, SHC1,
NOL8, VIRMA, DDX49, NOC4L, RBM42, BRD7, TINF2, DMAP1, LSM6, ICE1, DDX41, DPAGT1, AFG3L2, PTMA, MRPL34, ATP5F1B, TPT1, SF3B4, CIAO2B, POLE2, POP4, LETM1, NRF1, CLDN1, EEF1B2,
DDX27, ATP5MG, FAM91A1, CMTR1, INS, LCN8, LLPH, ACTL6A, NOC2L, SMS, WAPL, NVL, CHAF1A, H2BC8, ARHGAP19, RPS19BP1, GPN3, COX6B1, YTHDC1, SYF2, VARS1, NLE1, CCDC12, TAF1, ATP6V0D1,
RAF1, PYROXD1, ABT1, MBTPS2, FRG2C, TRNT1, NCKAP5L, DEXI, CCDC174, NUP107, UBR5, RAD21, GUK1, GOLGA6A, KRT86, NDUFS2, RPN1, PPP2R3C, IK, NUP93, COX6A1, NDE1, MARS2, SRCAP, MED21,
ATP5MC2, NRBP1, RBBP8, BYSL, MT1E, SLF2, SEH1L, PMPCA, EXOSC5, TTF1, EIF3CL, WBP11, DNTTIP2, ENAH, STXBP3, SOD1, RNMT, EXOSC4, FAM120A2P, VPS18, THAP1, COX20, PPP4C, COQ4, HSP90B1,
RPP30, ABCB7, C6orf89, IFITM3, SKP2, KRR1, ZER1, RNPC3, GEMIN6, WDR26, CHST8, DEFB103B, CLCC1, KIF18B, PRAMEF1, SPRTN, NACA, NUP153, RRP15, ACTR2
